Organism: Homo sapiens
Source: Harmonizome dataset Tahoe Therapeutics Tahoe 100M Perturbation Atlas
Set type: drug perturbation
Association: gene-drug perturbation associations by differential expression of gene following drug perturbation
Measurement: gene expression by RNA-seq

Increased expression (100):
- TMSB4X (thymosin beta 4 X-linked)
- SSBP2 (single stranded DNA binding protein 2)
- PDE4D (phosphodiesterase 4D)
- ECT2 (epithelial cell transforming 2)
- NFAT5 (nuclear factor of activated T cells 5)
- ADAM10 (ADAM metallopeptidase domain 10)
- EML4 (EMAP like 4)
- SCD (stearoyl-CoA desaturase)
- ERO1A (endoplasmic reticulum oxidoreductase 1 alpha)
- PDE4B (phosphodiesterase 4B)
- VCL (vinculin)
- ZFAND3 (zinc finger AN1-type containing 3)
- RBM39 (RNA binding motif protein 39)
- KDM3A (lysine demethylase 3A)
- INPP4B (inositol polyphosphate-4-phosphatase type II B)
- SOX6 (SRY-box transcription factor 6)
- ITGB1 (integrin subunit beta 1)
- PDGFC (platelet derived growth factor C)
- PPP2R2A (protein phosphatase 2 regulatory subunit Balpha)
- LPP (LIM domain containing preferred translocation partner in lipoma)
- QKI (QKI, KH domain containing RNA binding)
- HDAC9 (histone deacetylase 9)
- NAMPT (nicotinamide phosphoribosyltransferase)
- ZEB1 (zinc finger E-box binding homeobox 1)
- PTK2 (protein tyrosine kinase 2)
- ZNF292 (zinc finger protein 292)
- TBL1XR1 (TBL1X/Y related 1)
- PUM2 (pumilio RNA binding family member 2)
- EXT1 (exostosin glycosyltransferase 1)
- EZR (ezrin)
- ANKRD11 (ankyrin repeat domain 11)
- DYRK1A (dual specificity tyrosine phosphorylation regulated kinase 1A)
- KMT2E (lysine methyltransferase 2E (inactive))
- PICALM (phosphatidylinositol binding clathrin assembly protein)
- RNF145 (ring finger protein 145)
- MATR3 (matrin 3)
- ZMYM2 (zinc finger MYM-type containing 2)
- NF1 (neurofibromin 1)
- NCKAP1 (NCK associated protein 1)
- WAC (WW domain containing adaptor with coiled-coil)
- NBAS (NBAS subunit of NRZ tethering complex)
- EIF4A2 (eukaryotic translation initiation factor 4A2)
- TJP1 (tight junction protein 1)
- CDC73 (cell division cycle 73)
- UBR5 (ubiquitin protein ligase E3 component n-recognin 5)
- DSCAM (DS cell adhesion molecule)
- RTN4 (reticulon 4)
- MINDY2 (MINDY lysine 48 deubiquitinase 2)
- ZNF644 (zinc finger protein 644)
- CNOT6L (CCR4-NOT transcription complex subunit 6 like)
- CPED1 (cadherin like and PC-esterase domain containing 1)
- CAMTA1 (calmodulin binding transcription activator 1)
- NBEA (neurobeachin)
- APP (amyloid beta precursor protein)
- OGA (O-GlcNAcase)
- ELOVL5 (ELOVL fatty acid elongase 5)
- AHNAK (AHNAK nucleoprotein)
- TFG (trafficking from ER to golgi regulator)
- RLF (RLF zinc finger)
- ZNF608 (zinc finger protein 608)
- EFNA5 (ephrin A5)
- BIRC6 (baculoviral IAP repeat containing 6)
- SLMAP (sarcolemma associated protein)
- CNOT1 (CCR4-NOT transcription complex subunit 1)
- NFIA (nuclear factor I A)
- YWHAE (tyrosine 3-monooxygenase/tryptophan 5-monooxygenase activation protein epsilon)
- TOP2B (DNA topoisomerase II beta)
- PRELID2 (PRELI domain containing 2)
- DLG1 (discs large MAGUK scaffold protein 1)
- GSK3B (glycogen synthase kinase 3 beta)
- JMJD1C (jumonji domain containing 1C)
- NCOR1 (nuclear receptor corepressor 1)
- SLC38A2 (solute carrier family 38 member 2)
- SPAG9 (sperm associated antigen 9)
- MARCHF6 (membrane associated ring-CH-type finger 6)
- ASXL1 (ASXL transcriptional regulator 1)
- FBXO11 (F-box protein 11)
- RHEB (Ras homolog, mTORC1 binding)
- TRA2A (transformer 2 alpha homolog)
- PTBP2 (polypyrimidine tract binding protein 2)
- SRPK2 (SRSF protein kinase 2)
- FOXJ3 (forkhead box J3)
- NCOA3 (nuclear receptor coactivator 3)
- TNRC6B (trinucleotide repeat containing adaptor 6B)
- MKLN1 (muskelin 1)
- MSI2 (musashi RNA binding protein 2)
- PSME4 (proteasome activator subunit 4)
- ADAM9 (ADAM metallopeptidase domain 9)
- PRPF38B (pre-mRNA processing factor 38B)
- UBA6 (ubiquitin like modifier activating enzyme 6)
- RAB1A (RAB1A, member RAS oncogene family)
- USP3 (ubiquitin specific peptidase 3)
- MBNL1 (muscleblind like splicing regulator 1)
- TNKS (tankyrase)
- EIF4G2 (eukaryotic translation initiation factor 4 gamma 2)
- TGFBR3 (transforming growth factor beta receptor 3)
- FNDC3B (fibronectin type III domain containing 3B)
- FLNB (filamin B)
- FXR1 (FMR1 autosomal homolog 1)
- ANKRD17 (ankyrin repeat domain 17)

Decreased expression (100):
GAPDH, PTMA, RPS6, RPS8, RPL35A, RPS19, RPL37A, RPS3, RPL31, RPL34, RPL23, TPT1, RPL12, RPLP2, RPL19, RPS12, RPS23, RPL26, RPL36, RPS29, RPS13, ACTG1, RPL9, RPLP1, TMSB10,
FTL, PRDX2, PFN1, RPS25, RPS27A, S100A9, RPS16, ENO2, RPL30, RPS27, RPL8, RPL32, RACK1, RPL7A, HSPB1, RPS14, RPL28, RPL5, POTEF, RPS11, RPL13A, PKM, RPS21, RPLP0, LOC112694756,
B3GALT1, EIF1, HSP90AA1, S100A6, RPL11, RPL18, RPS17, RPL37, RPL27, RPS10, HMGA1, RPL36A, RPS2, ARL4C, EEF1G, RPS4X, RPL17-C18orf32, RPL27A, RPS24, IFI6, RPL10A, RPS5, NACA, CITED2, LOC102724023,
IFITM3, MT2A, MYL12B, S100A10, LDHB, RPL38, S100A4, TAF1D, COX4I1, ASTN2, CALM1, RPS15, UBXN4, HSP90B1, SLC25A5, POLR2L, VIM, ATF4, RPL35, SERF2, TPI1, HLA-B, DDX18, RPL15, SHC1

Set: crizotinib_SNU-1
crizotinib perturbation in SNU-1 cell line (Tahoe Therapeutics)
